Organism: Homo sapiens
Source: Harmonizome dataset LINCS L1000 CMAP CRISPR Knockout Consensus Signatures
Set type: gene perturbation
Association: gene-gene associations by differential expression of gene A following perturbation of gene B
Measurement: gene expression by L1000 assay

Increased expression (250):
ASRGL1, OXA1L, ENO2, TARBP1, ASCL1, LEFTY1, HS2ST1, FBP1, PUF60, MAP2K6, NEFH, XPO7, FCGBP, PWP1, SPRED2, NVL, NEBL, HNRNPA1, KLK11, SPEN, LIG1, NR2F1, PLK1, PSAT1, PODXL,
PTDSS1, AOC1, MAL, CS, IDH2, PRUNE2, CCN2, HNRNPD, FUS, EXPH5, TOMM20, CHKB, MID1, GPM6B, GPHN, UBR5, PITPNC1, NUCKS1, BEX1, DMTF1, ARHGEF10, PRPF8, YLPM1, SNCAIP, PRKCA,
LGR5, MMP10, GABRP, PPP2R5E, GMDS, WFDC2, PALLD, CX3CR1, TUBA1A, BCAT1, CCNB1IP1, IVNS1ABP, GLDC, GAL, SSRP1, SRSF4, MMP12, NUP85, VDAC1, PTCH1, L1TD1, LTA4H, AK4, NCOR2, ERP29,
SLC6A15, SLC39A4, ERBB4, FERMT2, NAP1L1, ESR1, KDM1A, UCP2, COL18A1, SMC1A, FAM171A1, SLC47A1, HEY1, KCNN2, SUPT16H, PLLP, APEX1, NPEPL1, RAI14, HUWE1, GREB1, OLFM1, TIMELESS, C2CD5, PROM1,
PRPF4, COL9A2, RARRES1, FASN, PRAME, LPP, KAT6A, STC1, RBM25, STEAP3, KYNU, SCRIB, HNRNPUL1, KIF23, LYN, MAOB, MKI67, TUBB2A, MYBL2, NFIB, DNMBP, MUC4, GSE1, WNT5A, FLNA,
MAP1B, DENND2B, PABPC4, MSX1, SLC1A5, REPIN1, TMT1A, DYNC2H1, LGALS13, WFS1, FNBP1, CARMIL1, CCNA2, NDRG2, TBC1D31, ALDH2, EMP2, ROR1, ANP32A, EIF4B, IMMT, LMNB1, DKC1, CIT, PELI2,
SIGIRR, SPRY4, CPSF1, BCLAF1, PPM1G, U2AF1, AKR7A2, SCNN1A, METTL17, FAM149A, RNASET2, TDP1, RBMX, BLMH, FBL, HAUS4, HPCAL1, MNAT1, SLC25A46, ZC3H4, ATXN7L3B, CNDP2, CX3CL1, ADAM28, CIAO3,
SNAP25, DYNC1H1, TFCP2L1, CD1E, PNMA8A, EFHD1, SPAG5, AIFM1, EYA2, SYNE2, STEAP1, ZNF266, EXO1, ZC3HAV1, SRRM1, KRAS, ALDH1A2, MYO5C, BCHE, LRP4, DDHD2, BOP1, SOSTDC1, GTPBP8, PCCA,
UBE2G2, TAF15, STS, WNK1, HEATR1, PUDP, RNASEH2A, FAM120A, PIMREG, MARS1, AARS1, CDC42, PIGR, IRAK1, TSPYL5, CD1D, MATN2, NOL9, E2F2, ESD, PCNT, CALML4, POLR3G, ARIH1, CD4,
LAMP5, DACH1, RRAS2, MTHFD1, SPOCK2, COPA, SNHG32, CLASRP, STMN2, KMT2A, ATP5F1B, TBL1X, FABP7, IPO7, KHSRP, TUBB2B, GPER1, STAG2, NAV2, UNC13B, FXYD2, RIMS3, DDX11, MYH10, P3H2

Decreased expression (250):
PCNA, S100P, FIS1, CKS2, NUSAP1, TSPAN13, PRDX2, CXCL10, POSTN, LXN, FABP4, FXYD3, MAF, TPD52L1, ISG15, CXCL13, PCLAF, SAMSN1, TYMS, ELOB, DNAJA3, SOD2, GPNMB, HSPB8, CXCL11,
RNASE1, AZGP1, DYNLT1, PFDN4, PERP, AREG, LUM, RPS27L, SPINK1, MFAP5, DSP, PDGFC, IL32, LY96, HOPX, ABHD3, CD52, IFI27, TM4SF4, CFB, CPA3, TACSTD2, FGG, MOB4, VAMP8,
CITED2, EIF1AY, COX7A2, IFI6, C1QA, WTAP, HHEX, ATP5MF, PLIN2, UQCRQ, ALOX5, TRIB3, SNAI2, TIMP1, ADIRF, TNFAIP6, PHACTR2, MS4A4A, TGIF1, IFIT1, DSE, CHMP5, GPX3, ADIPOQ, RSAD2,
CEACAM6, GOLM1, DUSP5, BLVRB, OAS1, FGB, IRS2, PLSCR1, NDUFB6, HSPA1A, CREM, HBD, KDM5D, FGA, TM4SF1, DKK1, TMEM59, NOP10, ZBTB20, CTSA, STX8, UBE2E1, GJA1, GLRX, JUP,
CCNG2, PPARG, NDUFB1, NDUFA3, DCN, ITGAM, NSFL1C, GRN, SERPINB2, C1S, F13A1, PXDC1, MAP3K7CL, CCL8, THBS2, SERPINB5, PIN1, GBA1LP, SOX11, UQCR11, SNRPG, PSMB3, WASHC4, CLC, SERF2,
GREM1, NNMT, GNG10, MIR22HG, CAPZA2, BEX4, ANXA4, TCL1A, ANKRD10, SERPINE2, GALNT3, CD36, COA3, MEST, NDUFB3, STAB1, TPST2, SNAP23, IRF7, GLRX2, IFI35, COMT, MB, IFT25, CST7,
TIMM8B, C1QB, ARNT2, NPTN, GTF2H5, CAV2, SCGB2A2, IL1RN, AADAC, PTGIS, CHIC2, HSPE1, GCH1, MYBPC1, ECM1, CLU, MMP9, NEAT1, ATP6V1G1, KRT18, JCHAIN, TRIM22, CRISP3, FGF13, MN1,
DOCK9, PYCARD, COX5B, NUPR1, SCD5, IFI44L, SCARB2, NDUFC1, DUT, ABAT, F5, PLK2, TOB1, COX7A1, ZNHIT1, KRT19, GALNT7, SAR1B, COX7B, CCL4, GLS, INPP4B, IFIT3, UXT, S100A4,
UGCG, HSD17B2, FOXO1, GABARAPL2, CD69, COX17, SIK1, CTSK, PLOD2, IL1B, CD163, ARPP19, CENPU, TM2D1, PLIN1, AKR1B10, CD55, NIBAN1, MMP1, KLHL41, ATP5F1E, ATF3, S100A9, ACSL1, IFIT2,
ALDH1A3, ADAM9, WSB1, NR4A2, TFPI, SLN, PPIC, PLA2G4A, LPAR1, TXNDC9, RNF6, FST, CRIP1, CPB1, PLAGL1, LMBRD1, GPR65, GM2A, FSTL3, RHOD, TTN, CSF2RB, CRNKL1, PDCD10, BMP2

Gene list: PALS1
Link: https://ncbi.nlm.nih.gov/gene/64398
